Organism: Homo sapiens
Source: Enrichr library LINCS L1000 Chem Pert Consensus Sigs
Set type: genes differentially expressed after treatment with a drug or compound
Resource: https://maayanlab.cloud/sigcom-lincs/#/Download

Up-regulated or higher (245):
UBE2A, REG3A, LAMC1, RAD23B, MAFB, PIP, KIT, PCLAF, PELI2, PRUNE1, PER2, LXN, GLIPR1, HMGN1, PEX11A, NAT1, EPCAM, CLDND1, LRBA, ITGA5, CLDN4, MFSD1, CDR2L, FMO5, SLC39A8,
F2RL1, SPINT2, PXMP2, ADH1B, EGFL6, SLC1A1, PID1, PPP3CA, NMRK1, XYLT1, SHOC2, TMEM100, SACS, PDGFC, APMAP, EXOSC4, IL11, HGSNAT, RCHY1, PRAME, HSPA14, WASF1, CHSY1, CCNF, MPO,
FBXL5, ADCY1, SERPINE1, GNAS, GALNT3, BMI1, TFRC, COQ2, HOXC6, SMS, CD55, EAPP, MAGEB2, KRT19, CCR2, ODC1, DEFA5, KCNS3, DTL, BTBD1, ULK2, HSPA4, HSD11B2, CSGALNACT1, SLC12A1,
CDK5R1, REPS2, CDCP1, TMEM243, NR4A2, SFTPD, SPTSSA, AKAP12, EMP1, NT5E, NR3C2, NUP85, PTTG1, S100A10, BACH2, PMP22, KYNU, ZBTB16, PDE10A, EVI2A, CDC42, PLPP1, ARL3, EGF, RTN1,
ID1, TFPI, COL10A1, CXADR, COL11A1, JPT1, ARID5B, TRIM2, LIMCH1, GREM1, CYCS, HDGFL3, SMARCA2, CDC25B, INHBA, ID3, EPHB2, DUT, PRRG1, FZD6, LSM5, GNG11, ZSCAN31, ARHGAP29, SLC19A2,
KPNA2, CDCA4, NDUFC1, THBS2, POU2AF1, FAM216A, ERAP2, LOXL2, MBD2, DEGS1, CCL2, NEK2, EPN2, ADGRF5, PRKAG2, FAM171A1, THSD7A, ARPC5, PRKACB, SGK1, TFPI2, GNPTAB, SHTN1, NUAK1, MAPK1IP1L,
S100A8, FOXA1, SLC25A5, JCHAIN, NETO2, KRT7, FMO3, PAN2, KRT18, EFEMP1, TGFA, MSRB2, NID2, CDK6, PDZRN3, MAOA, ADAMTS1, MMP11, SFRP1, SFTPB, HHEX, SOX11, CEACAM6, RFC5, CLDN8,
PTK2, ITGAE, CLDN7, VCAN, PDCD4, TCIM, UBE2C, ADIRF, CCNB2, ADD3, NOTCH2, ASAP2, HBB, REEP5, CSPG5, WNT5A, TSPYL1, GTF2A2, REG1B, PITPNC1, ADAM19, TRAF4, KLRB1, OLFM4, REG1A,
CLTC, CCN1, ALCAM, ZHX2, MZT2A, TSPAN7, COIL, GALNT7, PLAT, MGAT2, C2CD2, GIMAP6, GPRC5A, PTPRG, STC1, ARPP19, PIEZO1, SEC23A, BMP6, AREG, UBE2E1, PFKP, EMP2, RNF167, CENPU,
ATXN10, DHRS2, ACE2, AFF1, GPA33, MAP4K4, ETS2, UBE2E3, NTM, LPXN, COL14A1, IL6, PLN, ZBTB18, PRC1, NPY1R, DSG2, IL6ST, SFRP4, PSD3

Down-regulated or lower (242):
VEGFA, SMCO4, SLCO4A1, HMGCS1, FMOD, CRISP3, MUC5AC, SLC36A1, GALNT6, KLK13, CP, NSG1, MMP7, RBP1, CD84, DLK1, SDC3, ZNF91, LTB, FABP7, COG2, ADA, PDGFA, SLC12A7, XAF1,
CHEK1, ACTA1, KRT14, KLK10, MREG, KRT5, KRT16, PTGDS, CHI3L2, RTN2, HAL, AGR2, IFRD1, BGN, CDK4, FGFBP1, AMIGO2, TANK, NPIPB3, DDIT3, CHRNA9, STC2, GLUL, IFI6, NAPA,
OS9, PLD3, DHCR24, RBBP8, RGL1, C1R, G0S2, HOXB2, DDR2, PAK6, ABCC3, NFATC3, GSTP1, SLAMF7, SERPINB3, INSM1, PDZK1IP1, RABAC1, TSPAN31, SERPINF1, TUBB2A, PPL, TRIM29, PECR, NEFH,
FLNC, PTP4A3, CX3CL1, METTL1, PTN, LY6E, PNMA2, FLNA, GOLM1, DDIT4, CYP27B1, KDELR3, SST, BSG, BCL2A1, FMO2, PROS1, RXRA, CHAC1, SOX9, TWIST1, KRT2, EMX2, BCAT1, SPARCL1,
STAT3, SPINK5, TRAF1, ATF3, VNN1, SCGB2A1, ME1, KDELR1, CALML3, IL32, LSP1, TTC39A, KRT23, TUBB2B, BPIFA1, TGM1, A2M, LDLR, GPX3, TGM3, RFTN1, B4GALT5, IFIT2, TFF2, LY6D,
EEF1A2, OXTR, PDGFD, KLK11, FAM107A, SLC27A3, CD320, NUCB1, GLS, RECQL, LPCAT1, SERPINH1, EPS8L2, CTDSP2, MFAP2, HPGD, TXNIP, GLDC, BCAM, PTPN2, KRT1, CREB3L1, VPS72, TMEM259, AQP9,
EPHA3, CGA, MAN1C1, DMPK, PEG3, CYP27A1, SCG2, NBEAL2, CX3CR1, ZIC1, EPHX1, ZKSCAN1, CYB561, FLG, EEF1AKMT3, CRCT1, FTH1, IKZF1, SH2D1A, NDRG1, ICAM1, ASNS, FABP5, SLC1A3, GOLT1B,
CLU, PKP1, HOPX, GAL, SLIT2, SULT1C2, CDKN1A, MGLL, LST1, IFI44L, SPINK2, MKNK1, SCGB1D2, FHOD3, RND3, PIM1, FGFR1, CTSD, LCN2, WFDC1, UGCG, LGALS3BP, SIRT3, SELENOP, SNX7,
PI3, CHI3L1, FKBP9, CCL20, LCE2B, EBI3, PITX1, CRYAB, INHBB, TNNT1, TSFM, GPM6B, DKK1, CHGB, MPZL1, STEAP3, ALOX5AP, NRCAM, STAB1, RBP4, ALAS1, COL2A1, ENPP1, ATP6V1D, CHMP4A,
ACTN1, AGPAT2, HMOX1, CLTB, HYOU1, PGBD5, AMPD3, IVL, OASL, PLTP, DHCR7, SRC, TNFAIP2, TNNI2, DSG1, NES, AGT

Gene list: SA-85268
